# Renca Knockout Pbrm1 Clones GSE145919 1

Organism: Mus musculus
Source: Enrichr library RNAseq Automatic GEO Signatures Mouse
Set type: genes differentially expressed between conditions of a GEO RNA-seq study

Up-regulated or higher (250):
Sfxn5, Caprin2, Gpm6b, Fam161a, Raet1e, Slc9d1, Acot13, Nenf, Dtd1, Nudt9, Ccdc171, Tes, Scin, Kdm7a, Ndufaf5, Cyren, N4bp3, Slc52a3, Dhrs13, Ndrg3, Tmem63b, Crem, Camkk2, Bicdl1, Lactb2,
Zfand4, Macir, Plscr2, Nadk2, Slc44a2, Fam3c, Cd9, Fbxo4, Arap2, Rhd, Alg6, Shmt1, Hoga1, Glb1, Amacr, Vps26a, Rab33b, 9130008F23Rik, Nprl2, Slc43a3, D630003M21Rik, Lrrc75a, Tmem237, Tm7sf3, Slc52a2,
Gne, Zfp821, Col16a1, Gdpd1, Lims2, Kras, Lnx2, Rab20, Osbpl1a, Eogt, Dnaaf9, Grcc10, Trip6, Nmnat1, Slc6a18, Hoxa9, Met, Isy1, Rmnd5b, Vav3, Dna2, Tmem14a, Appl2, Sigirr, Paqr4,
Hs1bp3, Osmr, Mtrr, Golga1, Spaca7, Tspoap1, Nek1, Fam149b, Ttc41, Gm14399, Ipp, Dnajb2, Zfp184, Epn2, Paqr5, Atp13a4, Qrsl1, Itga1, Tubgcp4, Fkbp11, Dcaf4, Micu1, Vegfb, Dram1, Plpp5,
Nudt17, Spr, Tpgs2, Ccdc66, Mfap3l, Xlr3a, Mthfs, Lysmd3, Brms1l, Stk39, Prrg2, Pms1, Trp53i13, Arhgap27, Plau, Gcat, Nup37, Plscr1, Acad12, Gls2, Fam50a, Cutal, Ropn1l, Selenop, Yaf2,
Prune1, Gnpda1, Dcbld1, Bmal2, Fuca2, Mtrfr, Dnph1, Stra6l, Id1, Ankrd24, Zfp426, Dhdh, Zfp428, Mlx, Ncoa7, Kctd13, Exosc7, Pgap6, Cbarp, Aqp9, Flvcr1, Fubp1, 6030458C11Rik, Umad1, Tyw1,
Sumf2, Sec61a1, Ank3, Gpatch11, Fpgt, Fbxo30, Afg1l, Supt3, Tmem141, Mapkapk3, Dnajc21, Lyplal1, Wnt6, Mindy1, Mars1, Msh2, Padi2, Tmem18, Slc16a4, Zfp68, Adk, Chmp4c, Gc, Elmod2, Wdsub1,
Bpgm, Sphk1, Tmem252, Mmp10, Gm16253, Mre11a, Acot3, Padi1, Cep95, Me1, Slc35a1, Cldn3, Gfpt1, Aak1, Nhsl1, Ddx31, Donson, Spp1, Fancf, Eml1, Serac1, Sirt2, Fuz, Abcb6, Tasor,
Gaa, Kif16b, Flot1, Tpmt, Samd1, Parp8, Pecr, Nkiras1, Cog6, Cav2, Fam171a1, Tgfbrap1, Chst13, Hook2, Hddc3, Rbl1, Marchf9, Avpr1a, Fam114a1, Rad51c, Hcn2, Rap1gap, Ttc12, Ccdc138, Raet1d,
Slc16a10, Intu, Zdhhc2, Gmppa, Spry2, Gfod2, Akr1b8, Gemin8, Bpnt1, Mboat1, Hpf1, Nrg1, Stra6, Fam220a, Tmem263, Ca7, Syngr3, Notum, Gatd1, Afmid, Ccdc34, Mttp, Slc35e3, Mia2, Cxxc5

Down-regulated or lower (250):
Thpo, Pbrm1, Zfp141, Clic4, Krt39, Fam177a, Osbpl2, Amotl2, Gch1, Psen2, Emc10, Mpc1, Nod1, Spn, Itih4, Gm7804, Arl11, Itpkb, Sfrp5, 9930012K11Rik, Spata20, Sp140l1, Zhx1, Cdhr5, Faah,
Cobl, Tgm1, Anxa8, Sat1, Slamf9, Mafk, Ifit3, Mapk4, Togaram2, Ssbp2, Gpr141, Acp3, Aldh3a1, 1700024B05Rik, Mpzl2, Gm37240, Puf60, Fhip1a, Ptprr, AU018091, Trpv2, Sytl1, Zdhhc20, Shmt2, Asap3,
Rnf180, Pdgfa, Hephl1, Gdf5, Papss2, Comt, Lamc2, Tg, Kash5, Fcgbpl1, Myl4, Apol6, Itpr2, Tapbpl, Trim35, Klhl30, Map1a, Hoxc4, 4930438A08Rik, Bglap2, Padi4, Rnasel, Bdh1, Glt8d2, Crip2,
Ubtd1, AC125149.3, Tspyl4, B3glct, C4bp, Prodh, Sptbn2, Adcy10, Chrna1, Cdc42ep1, Clic3, Trim72, Gm9732, Extl1, Mmp19, Tagap, Ip6k3, Gsdmd, Sp110, Eno3, AC133103.1, Lrpap1, Clic5, Fam167b, Serpina3c,
Dyrk4, Itgb7, Emp2, Mycbp, Pdzk1ip1, Spats2l, Tmem41a, Epn3, R3hdm4, Ifnar2, BC022687, Paip2b, C2cd2, Enpep, Srf, Vil1, St14, Ankrd29, Mustn1, Otub2, AU021092, Sp140l2, Spata13, Cyp2j6, Dusp1,
St6galnac4, Rasgef1a, Tlcd3b, Plekha1, Slc2a6, Pacsin3, Serpinf1, Scn1b, Stbd1, Asrgl1, H2-Oa, Nat8f3, Rapsn, Hebp1, Col4a3, Glis2, Carhsp1, Hpn, Add3, Tfpi, Serinc5, Pianp, Ptprh, Abcg2, Plb1,
Sh3rf2, Slc4a5, Cmtm7, Rflnb, Cd40, Slc6a17, Chpf2, Slc17a9, Bglap, Smarcd2, Trim66, S100a4, Apobr, Cacna1g, Ms4a4d, Cercam, Galm, Fbln1, Serpinb9b, Pdcd4, Acot11, Krt20, Ssu2, Krt17, Ubxn7,
Tmem151a, AC132444.2, Nos1, Abca8b, Zfp251, Gabarapl1, Hsd11b1, AC132444.4, Ptrh1, Cln3, Nlrp4f, Sv2a, Heph, Arvcf, Ncmap, AC133103.7, Nxf3, Dennd2d, Col4a4, Sft2d2, Sorbs3, Gna15, H2bc26, Trim29, Endod1,
Smoc1, Slc30a2, Dgka, Spty2d1, Adam15, Tcam1, Klhl22, Etl4, Stard5, Ikbke, Zfp111, AC168977.1, Kif1c, Pros1, Ciao2a, Sarm1, Prps2, Usp12, Gramd1c, Prx, S1pr5, Atp8b2, Gfral, Gjb4, Naip2,
Pcdh10, AC133103.6, Atp1a3, Sqle, Acvrl1, Golga7b, Tmem125, Nnmt, Rab17, Liph, Cyp27a1, Trim67, Mtfr1, Pcnp, 1500011B03Rik, Ccdc141, Slc16a2, Fbxo40, Chpt1, CAAA01093181.2, Nudt12, Ush1g, Zwint, Pla2g5, Cdhr2

Study: GSE145919
